# GSE210476 2 V 10 RUTAECARPINE HUMAN

Organism: Homo sapiens
Source: Enrichr library RummaGEO DrugPerturbations 2025
Set type: genes differentially expressed after treatment with a drug or compound
Resource: https://rummageo.com/

Up-regulated or higher (22):
C1RL, CACNA1G, CD79B, CNNM3, DHRS4, DHRS4L2, DVL2, F2RL2, HPS4, IFFO1, KLF1, MANBA, MMP14, MT1E, MT1F, SLC39A1, SSC4D, THAP10, TMEM165, TMEM86A, ZFP62, ZNF75D

Down-regulated or lower (31):
- GHR (growth hormone receptor)
- JAKMIP1 (janus kinase and microtubule interacting protein 1)
- POU2F3 (POU class 2 homeobox 3)
- RASSF3 (Ras association domain family member 3)
- FNIP2 (folliculin interacting protein 2)
- IL33R (interleukin 33 receptor)
- GNGT1 (G protein subunit gamma transducin 1)
- CDC20B (cell division cycle 20B)
- USP12 (ubiquitin specific peptidase 12)
- SLC25A25 (solute carrier family 25 member 25)
- GPR143 (G protein-coupled receptor 143)
- H4C15 (H4 clustered histone 15)
- IL23A (interleukin 23 subunit alpha)
- GNAI3 (G protein subunit alpha i3)
- CAPSL (calcyphosine like)
- RAMP2 (receptor activity modifying protein 2)
- GALNTL6 (polypeptide N-acetylgalactosaminyltransferase like 6)
- ARF6 (ARF GTPase 6)
- DUSP6 (dual specificity phosphatase 6)
- FBP1 (fructose-bisphosphatase 1)
- FIBCD1 (fibrinogen C domain containing 1)
- BMP7 (bone morphogenetic protein 7)
- EPHX4 (epoxide hydrolase 4)
- DEFB124 (defensin beta 124)
- CNTNAP5 (contactin associated protein family member 5)
- LRCH1 (leucine rich repeats and calponin homology domain containing 1)
- CACNG2 (calcium voltage-gated channel auxiliary subunit gamma 2)
- XBP1 (X-box binding protein 1)
- P2RX7 (purinergic receptor P2X 7)
- ICAM1 (intercellular adhesion molecule 1)
- ASAP1 (ArfGAP with SH3 domain, ankyrin repeat and PH domain 1)

Study: GSE210476
